# Imiquimod (maleate)_H4

Organism: Homo sapiens
Source: Harmonizome dataset Tahoe Therapeutics Tahoe 100M Perturbation Atlas
Set type: drug perturbation
Association: gene-drug perturbation associations by differential expression of gene following drug perturbation
Measurement: gene expression by RNA-seq

Imiquimod (maleate) perturbation in H4 cell line (Tahoe Therapeutics)

Increased expression (100):
HSPA5 KCNMA1 COL6A3 FNDC3B GBE1 TRIO DGKD RAB1A CXCL8 FAM13A ATP13A3 CADM1 RTN4 NAMPT HSP90AB1 ERRFI1 SBF2 MDM2 LPP SEC24D ANKRD11 MACF1 ZFAND3 HNRNPA2B1 EGFR
USP34 ASPH DSCAM ADAM17 KDM3A MGAT5 USP9Y ELL2 TTC3 AVL9 OGA COPA GOLGA4 NAP1L1 CALU STK17A PPP6R3 SPAG9 CDK13 ZFC3H1 GOLGB1 GLIS3 EIF2AK3 TFG ZNF292
SMAD3 PHF3 HELZ JARID2 AHNAK SAMD4A P4HA1 USP36 SEC23A MARCHF6 AP3B1 ZCCHC7 PCBP3 SUCO CAMTA1 PTPRM ZNF841 XPO1 TEAD1 MXI1 GARS1 NEDD4L TNKS CSNK1A1 PJA2
PLOD2 TMEM39A HYCC1 DOCK5 MAP4K4 TENT2 ANO6 HIPK2 PIK3C2A ANKIB1 ANKRD17 PPFIBP1 TNIP1 INSIG2 RLF DYNC1H1 COG5 GFPT1 ANTXR2 IGF2BP3 MYH9 UBR5 ERBIN LTN1 ARHGAP21

Decreased expression (100):
GAPDH, FTL, TMSB10, IGFBP3, MT2A, VIM, RPS6, TGFBI, B2M, NDRG1, PKM, EGR1, POTEF, RPLP1, RPS8, FN1, RPL35A, ZC3HAV1, NALF1, IGFBP5, RPS19, NLGN1, HLA-B, TPM4, RPL23,
PHLDA1, NUCKS1, TPI1, RPL12, PTMA, RPLP2, MT1X, TIMP3, RPL28, PDIA3, SPARC, TIMP1, TOP2A, CENPF, P4HB, S100A10, HMGA1, RPS13, RPS23, RPL11, LOC112694756, RPL37A, SEMA3A, FTH1, LMNA,
RPL32, GANAB, SERPINE1, HLA-C, RPS24, LOX, RPL19, ACTG1, ENO1, GNAS, RPL36, LGALS1, CENPE, SLC7A5, S100A6, ARL6IP1, TOMM7, TUBA1B, S100A9, EEF1G, RPL31, HLA-A, PFN1, SMC4, JUN,
RPS3, RPS5, CBX3, SH3BGRL3, RPS27A, RPL34, KTN1, RPL9, MMP14, ATF4, ITGA6, RPL8, RPLP0, TUBB4B, TAPBP, PRSS23, RPS12, FOSL1, EIF2S2, IGF2, CLMP, RPS17, RPS21, CA9, RPS29
